BRD-K95338817
Homo sapiens, Harmonizome dataset LINCS L1000 CMAP Chemical Perturbation Consensus Signatures

Set type: small molecule perturbation
Association: gene-small molecule associations by differential expression of gene following small molecule perturbation
Measurement: gene expression by L1000 assay

Increased expression (202):
SPRY1, AK5, PGRMC1, DYNC1LI2, TOX, MINDY3, PIGK, ANGEL2, TMEM50A, HFE, SH2D3C, ITGA4, CD46, RPAP3, GCFC2, C1orf50, RECK, ELF2, CTSL, ENDOD1, PIGG, ALG13, CCDC25, MEAF6, GUCY1B1,
RBM48, IL20RA, PTGER4, STK17A, NFAT5, ZNF217, AGA, ABI3BP, ACAD8, PRPS2, AHR, DUSP6, HSPA12A, SLC39A6, TTC28, STS, L2HGDH, PROS1, PSG1, TTLL7, MRAP, NRIP1, LPAR1, RALGPS2, RBBP7,
SMIM7, YTHDC2, MYLIP, OLFML1, ERC1, HERC3, RET, BTN3A1, APPBP2, SECISBP2, PKN2, CDC14A, VEZF1, SLIT2, ERAP1, COX11, RCAN2, KRT38, TBC1D12, PCDH17, GATC, ZNF44, MRE11, SGCE, SUPT7L,
GNL3L, DYNC2LI1, MTHFD2, DNAJB14, ATP6V1B1, EPB41L3, ALDH6A1, CTSC, TNFSF10, FKTN, ANXA7, SMUG1, LAMP2, TEAD1, CASP6, STAB1, LIPT1, ZWINT, SKIC3, CXCL13, ATG14, ANKS1A, ZNF652, IL37, KCNJ2,
SERPINB1, LIMS3, OPN1SW, BANK1, LCE2B, XPOT, ZSWIM1, SEC14L5, LIFR, ADGRL2, TMEM260, PHF20, FLCN, C1GALT1C1, CD55, WDR45, ZNHIT6, CSN2, CSTF2T, MTMR2, GLRB, EMID1, FAM174B, AREL1, BCL10,
LIMA1, PHC3, RB1CC1, C5orf15, PDK1, TRIM8, SIX1, PEX3, DHRS7, DPP4, SPIN1, FZD1, MAP4K3, TRAPPC2, ZNF12, TRIB2, RNF4, NR2C1, ENTPD4, DHX40, USP32P2, TMBIM4, LXN, SLC25A46, PPEF1,
KCNH6, LONP2, NMRK1, GNG10, ICAM1, PTP4A2, GOLPH3L, ENPP4, NOAZFP, HADHB, LEPROTL1, SPRY2, KIN, FANCL, ANK2, FAM8A1, LANCL1, ATXN7, IST1, CEP162, NUP43, RGL1, CTBS, EOLA2, CLIC2,
FOXI1, ZNF222, TASL, PAIP1, FPGT, FBXO21, TRIO, ARL6IP5, CREB5, CLIP1, SLC46A3, NDNF, FAM13B, HS3ST3B1, ECT2, CRTAC1, KLHL28, DCHS1, DENR, RNF125, TPBG, CSAD, SNX19, GOLIM4, MSH3,
RWDD3, BTN3A2

Decreased expression (276):
POP1, GNAI2, PKMYT1, SLC25A22, GFUS, POLE, NTSR1, ESPL1, MYBL2, RECQL4, NCAPH2, ILK, ATAD3A, MBD3, FURIN, DDX56, TOMM40, CSK, RRP1, MST1, FBXO41, MAPKAPK3, ORM1, RRP9, CRYBG2,
ALS2CL, ZNF215, ALPG, RANGAP1, CPSF1, ZC3H3, PPP1R1A, TP73, POLD1, POLM, CDC25A, HMGA1, BCORL1, RUSC2, MAGEB2, MGAT1, BAK1, CBX6, CPNE7, NCAPH, SBF1, POLR2E, PDLIM7, GRM2, ABCD1,
SLC5A6, FUT3, DNAAF5, COASY, EXOSC4, ATP5F1D, ETHE1, SNAPC2, SLC2A8, CLCN2, FASTKD4, XRCC6, HMGN1, TTLL12, FGFR3, RAD51, AAAS, EREG, ABCB8, WASF2, YKT6, NOC4L, TCOF1, POMC, CIB2,
CLUH, RPUSD2, TAGLN3, C1orf35, REEP2, ADGRA3, ANGPTL4, CLSTN1, INTS1, NOTCH4, GJB5, GRINA, PLEKHJ1, GRP, VAPB, PREB, CHMP4A, GPS1, RPS6KA4, ALDH1L1, SGTA, DEF8, KRT13, B4GALT2, LMNB2,
PNPLA2, VRK3, FAM153A, PLK1, CDT1, MAPK11, CNN2, EPS8L2, ATOSB, SLC5A2, PLPPR3, CDC34, TRAPPC14, NOC2L, P2RX2, SIRT6, EDN2, PKP3, PBX2P1, RXRA, VARS1, LSR, RANBP3, PIDD1, H1-2,
KMT2B, KCNMB1, FRS3, POLDIP3, AAMP, ACOT11, EPHB4, REG1A, BAZ1B, SMARCC1, PRDM12, C5AR1, PAFAH1B3, MED9, PGPEP1, SPEG, SLC25A1, RNF126, RNF31, KCTD15, LMF2, FNDC4, WDR62, ZNF384, TCL1A,
GPC1, PWP2, SLC7A5, HNF1A, LIG1, MAP3K10, GPR162, ADAMTS13, RPS9, PITX3, S100A14, SLC7A4, PPP6R2, SFMBT1, PPP1R14B, FBXL6, NPLOC4, SLC7A10, MKI67, CTSB, LOXL3, PIEZO1, POLD2, PPP2R5D, PYGB,
POLG, DHRS9, IRF6, E2F4, NIT1, PPP6R1, TCIRG1, EML3, XRCC3, PTCRA, LIMK1, EDC3, FLNA, ZC3H13, PDCD11, MVD, TMED9, ADCY2, ARHGEF4, BARX2, OPLAH, INPP5J, NAXD, CNN1, IFNB1,
CACTIN, IGFBP2, CCNE1, PPP1R13L, RAD54L2, HGH1, AHCY, KIF25, DGCR11, CREB3, UBE2O, MIS18A, TPM2, DPF1, DUSP26, ASGR2, MACROH2A2, RAB25, VSNL1, THOP1, ABCF3, RUBCNL, POLR2L, PADI1, TAOK2,
BOP1, VRTN, SH3GL1, KIF5C, CLIC3, SLC35C1, GRIK5, SRM, PPM1G, GFOD2, DOLPP1, HRAS, COL9A3, PAX9, KRT6A, LHX3, RBM38, SLC25A10, OTUB1, SND1, CLTCL1, PPP1R2C, ILF3, CLDN15, SPHK1,
ADISSP, CEBPA, CAMK2N1, CD5, CACNB1, MTA2, CRYBB2, PLA2G5, GRHPR, SLC7A1, PSKH1, TRAPPC9, PTGES2, FLNB, MUC3A, SERPINI2, MYBPC3, SSNA1, ASIC4, GIT1, BAIAP3, NXPH3, CES1, BMP8A, ADRM1,
IL1RN
